Organism: Homo sapiens
Source: Harmonizome dataset LINCS L1000 CMAP Signatures of Differentially Expressed Genes for Small Molecules
Set type: small molecule perturbation
Association: gene-small molecule associations by differential expression of gene following small molecule perturbation
Measurement: gene expression by L1000 assay

Increased expression (44):
- 1060P11.3
- ATP2A3 (ATPase sarcoplasmic/endoplasmic reticulum Ca2+ transporting 3)
- BCL11A (BCL11 transcription factor A)
- CCND2 (cyclin D2)
- CCT2 (chaperonin containing TCP1 subunit 2)
- CD200 (CD200 molecule)
- CD55 (CD55 molecule (Cromer blood group))
- CD74 (CD74 molecule)
- CDC50B (cell division cycle 50 P4-ATPase accessory subunit B)
- CELF2 (CUGBP Elav-like family member 2)
- CPA3 (carboxypeptidase A3)
- CPB1 (carboxypeptidase B1)
- CREM (cAMP responsive element modulator)
- DOCK9 (dedicator of cytokinesis 9)
- ENC1 (ectodermal-neural cortex 1)
- ENPP2 (ectonucleotide pyrophosphatase/phosphodiesterase 2)
- ERBB3 (erb-b2 receptor tyrosine kinase 3)
- ERBB4 (erb-b2 receptor tyrosine kinase 4)
- HES1 (hes family bHLH transcription factor 1)
- HLA-DRA (major histocompatibility complex, class II, DR alpha)
- HSD11B2 (hydroxysteroid 11-beta dehydrogenase 2)
- HSPA2 (heat shock protein family A (Hsp70) member 2)
- IGHD (immunoglobulin heavy constant delta)
- IGHM (immunoglobulin heavy constant mu)
- JCHAIN (joining chain of multimeric IgA and IgM)
- MMP12 (matrix metallopeptidase 12)
- MYB (MYB proto-oncogene, transcription factor)
- PDE2A (phosphodiesterase 2A)
- POSTN (periostin)
- RAPGEF4 (Rap guanine nucleotide exchange factor 4)
- RPP38 (ribonuclease P/MRP subunit p38)
- S100P (S100 calcium binding protein P)
- SCN3B (sodium voltage-gated channel beta subunit 3)
- SCRN1 (secernin 1)
- SERPINB5 (serpin family B member 5)
- SLC24A3 (solute carrier family 24 member 3)
- SPARCL1 (SPARC like 1)
- STAP2 (signal transducing adaptor family member 2)
- STXBP2 (syntaxin binding protein 2)
- SULF1 (sulfatase 1)
- TDRD12 (tudor domain containing 12)
- TIMM22 (translocase of inner mitochondrial membrane 22)
- TJP1 (tight junction protein 1)
- XIST (X inactive specific transcript)

Decreased expression (88):
- FABP7 (fatty acid binding protein 7)
- SLC16A3 (solute carrier family 16 member 3)
- UXT (ubiquitously expressed prefoldin like chaperone)
- ATP5ME (ATP synthase membrane subunit e)
- INHBB (inhibin subunit beta B)
- ME1 (malic enzyme 1)
- NRN1 (neuritin 1)
- PHGDH (phosphoglycerate dehydrogenase)
- SLC25A6 (solute carrier family 25 member 6)
- FAM13A (family with sequence similarity 13 member A)
- SRPX (sushi repeat containing protein X-linked)
- HBB (hemoglobin subunit beta)
- PEBP1 (phosphatidylethanolamine binding protein 1)
- FADS1 (fatty acid desaturase 1)
- CX3CR1 (C-X3-C motif chemokine receptor 1)
- JPT1 (Jupiter microtubule associated homolog 1)
- DDX3Y (DEAD-box helicase 3 Y-linked)
- CD47 (CD47 molecule)
- AKR7A2 (aldo-keto reductase family 7 member A2)
- C1QB (complement C1q B chain)
- AP2S1 (adaptor related protein complex 2 subunit sigma 1)
- MTHFD2 (methylenetetrahydrofolate dehydrogenase (NADP+ dependent) 2, methenyltetrahydrofolate cyclohydrolase)
- PRDX4 (peroxiredoxin 4)
- COTL1 (coactosin like F-actin binding protein 1)
- ACTB (actin beta)
- SCD (stearoyl-CoA desaturase)
- CYB5A (cytochrome b5 type A)
- CRYAB (crystallin alpha B)
- ANXA5 (annexin A5)
- SCPEP1 (serine carboxypeptidase 1)
- ALCAM (activated leukocyte cell adhesion molecule)
- RPS4Y1 (ribosomal protein S4 Y-linked 1)
- VKORC1 (vitamin K epoxide reductase complex subunit 1)
- TIMM9 (translocase of inner mitochondrial membrane 9)
- YBX1 (Y-box binding protein 1)
- UCHL1 (ubiquitin C-terminal hydrolase L1)
- MAP1B (microtubule associated protein 1B)
- CALU (calumenin)
- TXLNA (taxilin alpha)
- EIF1AY (eukaryotic translation initiation factor 1A Y-linked)
- CST3 (cystatin C)
- BEX3 (brain expressed X-linked 3)
- STEAP3 (STEAP3 metalloreductase)
- USP22 (ubiquitin specific peptidase 22)
- GLRX (glutaredoxin)
- RND3 (Rho family GTPase 3)
- ANPEP (alanyl aminopeptidase, membrane)
- DCN (decorin)
- PCNA (proliferating cell nuclear antigen)
- AKR1B1 (aldo-keto reductase family 1 member B)
- CLTC (clathrin heavy chain)
- LY6E (lymphocyte antigen 6 family member E)
- ACTN1 (actinin alpha 1)
- MSMO1 (methylsterol monooxygenase 1)
- IGFBP2 (insulin like growth factor binding protein 2)
- DEGS1 (delta 4-desaturase, sphingolipid 1)
- GRN (granulin precursor)
- POLR2L (RNA polymerase II, I and III subunit L)
- ALOX5 (arachidonate 5-lipoxygenase)
- CIRBP (cold inducible RNA binding protein)
- TSPAN4 (tetraspanin 4)
- ELOVL5 (ELOVL fatty acid elongase 5)
- LAMB1 (laminin subunit beta 1)
- FAM162A (family with sequence similarity 162 member A)
- TMEM45A (transmembrane protein 45A)
- PPIE (peptidylprolyl isomerase E)
- AK4 (adenylate kinase 4)
- PCOLCE (procollagen C-endopeptidase enhancer)
- ITGB5 (integrin subunit beta 5)
- MPC2 (mitochondrial pyruvate carrier 2)
- GNAS (GNAS complex locus)
- CD151 (CD151 molecule (Raph blood group))
- SLC67A1 (solute carrier family 67 member 1)
- DDT (D-dopachrome tautomerase)
- BNIP3 (BCL2 interacting protein 3)
- COX8A (cytochrome c oxidase subunit 8A)
- STK17A (serine/threonine kinase 17a)
- PTGDS (prostaglandin D2 synthase)
- NDUFB1 (NADH:ubiquinone oxidoreductase subunit B1)
- CAV2 (caveolin 2)
- PTN (pleiotrophin)
- ABCC3 (ATP binding cassette subfamily C member 3)
- SORBS3 (sorbin and SH3 domain containing 3)
- MRPL12 (mitochondrial ribosomal protein L12)
- BIN1 (bridging integrator 1)
- CSRP1 (cysteine and glycine rich protein 1)
- LHFPL6 (LHFPL tetraspan subfamily member 6)
- HSPB1 (heat shock protein family B (small) member 1)

Set: BRD-A10715913_-666_ASC_24.0_h_10.0_um
